Gene set: PGAP1
Species: Homo sapiens
Database: Harmonizome dataset CM4AI KOLF21J CRISPRi Gene Perturbation Atlas
Description: post-GPI attachment to proteins 1. PGAP1 catalyzes the inositol deacylation of glycosylphosphatidylinositol (GPI) at an early step in GPI biosynthesis. Inositol deacylation is essential for the generation of mature GPI capable of attachment to proteins (Tanaka et al., 2004 [PubMed 14734546]).[supplied by OMIM, Mar 2008] (NCBI Entrez Gene Database, 80055)
Set type: gene perturbation
Association: gene-gene perturbation associations by differential expression of gene A following perturbation of gene B
Measurement: gene expression by RNA-seq

Increased expression (210):
SLX1A, MYO1A, HMX1, SPACA7, C1QTNF8, EVPL, C12orf43, PNLDC1, TSPO2, CFAP45, PRDM16, KLRF1, ANKK1, DLL4, MUC20, TBATA, OXT, IL2RB, ATOH7, EMCN, VCX3A, TUBA4B, MAGEC3, LPO, MYOZ2,
CSAG3, ANGPTL7, TRAF3IP3, HOXD10, MS4A12, MOV10L1, OPN5, PCDHGA12, IL23R, MASTL, SOST, ZC2HC1B, ABRA, OR6B1, ADGRG1, ARRDC5, WDR87, SLC26A4, PRICKLE4, SYCP1, TSGA13, LBHD1, PCDHB7, SLC35G5, FAM167A,
SLC5A1, PIGZ, P2RY8, RELL1, PDE6C, MYO7B, TXLNB, P2RY6, UCN, NCF1, HDC, ULBP3, ANKRD34A, BIRC7, CXCL2, TLR4, NOTUM, TNFRSF9, OR2AJ1, GYPB, MEOX1, RHOXF2, UMOD, GJA10, IRF5,
TNC, IL31RA, RSPO1, TAS2R1, MS4A6E, CCDC185, C8B, FNDC11, SLC22A24, TEKT2, LOC107986837, WNT7B, PCDHGA4, C2CD4A, DRD2, FAM209A, CCDC27, TRIM55, TREH, SH2D4B, SPATA4, HKDC1, SPINK9, SPEF1, SMIM17,
HTR1B, ITGAD, ADAMTSL4-AS2, MB, SFTA2, ETV3L, CASQ1, OPTC, FAIM2, CFAP276, LDLRAD2, SPEM2, TMPPE, NCR3, PGR, CTSS, GPR61, GDPD3, SERINC4, PKDREJ, TGM7, ALOX5AP, PROC, SLC2A7, ACSM1,
HSF4, SCEL, ERMN, DES, LPAR5, FAM25A, TGM5, GRAP, SLC51B, CHAT, APOL3, FGF17, AMER3, ABCA10, MCHR2, HS3ST6, DDC, CCDC198, GUCY1A1, KLHL1, TNR, EFCAB9, CST7, CST4, GRIN1,
ERICH6, HAMP, HGFAC, EBF2, LRRC43, AKR1B10, CLIC5, CCDC9B, F2RL3, SMCR8, SPACA9, SFXN3, TMEM171, CASKIN1, ZNF57, NDUFA12, SFRP4, TTYH3, LPAR1, PGBD5, EFNA2, ZNF594, DIPK1A, ROBO2, KLHL13,
KCNIP2, BTD, PANK2, MCMBP, HIC1, CLCNKB, SGO2, PCP4L1, KIAA1217, GOLGA1, RPL4, CSGALNACT2, TBC1D28, SNRNP70, FTH1, TCF25, ARHGEF15, ORC2, MOB4, WDR37, DACH1, BLTP1, SMARCA4, NF2, IL13RA1,
ZBTB6, EIF4EBP2, DENR, ZNF568, DNAJC24, KAT6A, ATXN3, PFDN6, NELFA, CHST9

Decreased expression (103):
IFT70B, FAM221B, OXTR, FAM228A, LKAAEAR1, IRX3, TNMD, AMDHD1, SPTB, ACTR3C, ZNF575, RASAL3, SPAAR, PNMA8B, DARS2, PCDHGA9, HTR3E, GPR135, OR10AG1, ORC3, TMEM179, PLA2G4B, TUBA8, IRGM, ADRA2A,
ZGLP1, LYL1, CER1, ALAS2, GSDMA, NUTM1, SLC22A2, RHOBTB2, AR, PSMD12, FKBP14, CPNE1, ZNF256, ADA2, PAK1IP1, STRN3, CACHD1, FBXL22, UQCR10, SYNJ2BP, SPEN, DZANK1, MEDAG, RPS6KA5, ZDHHC15,
PLP1, CLPSL2, TMED10, FBXO2, DBNDD1, MAPKAP1, PDGFD, LAMB1, UBE2M, CASR, YIPF4, ACLY, GPR87, CD83, KDM5A, MDH1B, ABCC2, LIMS2, MOK, TIMP4, IFI16, BMX, ZEB1, SPINT1, DAZAP1,
GFM1, MTHFD1, PGAP1, ALLC, ALG5, AP4S1, ACADM, RPP40, LIN9, GRB2, SPMIP8, RHOV, TRRAP, AGBL5, FKBP1A, MCM4, PSMG3, PFDN1, FER, NEDD8, ZNF613, CAVIN4, ACO2, PEX1, ESYT3,
SF3B2, BNIPL, ARHGAP26
